Organism: Homo sapiens
Source: Enrichr library LINCS L1000 Chem Pert
Set type: genes differentially expressed after treatment with a drug or compound
Resource: https://clue.io/

Up-regulated or higher (11):
- REEP4 (receptor accessory protein 4)
- NPEPL1 (aminopeptidase like 1)
- RPA1 (replication protein A1)
- RREB1 (ras responsive element binding protein 1)
- DTNB (dystrobrevin beta)
- GATA3 (GATA binding protein 3)
- MIIP (migration and invasion inhibitory protein)
- SYNE2 (spectrin repeat containing nuclear envelope protein 2)
- SMNDC1 (survival motor neuron domain containing 1)
- ABCA6 (ATP binding cassette subfamily A member 6)
- PTPRO (protein tyrosine phosphatase receptor type O)

Down-regulated or lower (15):
- ATP2A3 (ATPase sarcoplasmic/endoplasmic reticulum Ca2+ transporting 3)
- BAX (BCL2 associated X, apoptosis regulator)
- BRD3OS (BRD3 opposite strand)
- CD24 (CD24 molecule)
- DAP (death associated protein)
- DEFB1 (defensin beta 1)
- FBXO21 (F-box protein 21)
- GABBR1 (gamma-aminobutyric acid type B receptor subunit 1)
- ITGB5 (integrin subunit beta 5)
- KIF5C (kinesin family member 5C)
- LPCAT4 (lysophosphatidylcholine acyltransferase 4)
- NRCAM (neuronal cell adhesion molecule)
- NTRK2 (neurotrophic receptor tyrosine kinase 2)
- PPID (peptidylprolyl isomerase D)
- XK (X-linked Kx blood group antigen, Kell and VPS13A binding protein)

Set: CPC008 VCAP 6H-BRD-K89059493-10.0
